LJP009 A549 24H-saracatinib-10
Homo sapiens, Enrichr library LINCS L1000 Chem Pert

Set type: genes differentially expressed after treatment with a drug or compound
Resource: https://clue.io/

Up-regulated or higher (59):
ADH1B, AKR7A2, AKR7A3, ALDH5A1, ASPN, ATF3, CADM1, CALD1, CBS, CCL4, CCN1, CDKN2A, CHPF, CLC, CPE, CXCL10, DKK3, FBN1, FGFR4, FMO2, FOXF1, GADD45A, GPNMB, GPX3, GUK1,
H2BC4, HLA-DQA1, HLA-DQB1, IDO1, IER3, IFI6, IFITM1, IFITM3, IGFBP7, IGHM, IL7R, ME2, MEIS2, MMP9, MRC2, MXRA7, PCSK6, PRDX2, PRKAR2B, RARRES2, RBP1, REEP5, SERPINE1, SERPING1, SMYD3,
SSR4, TFAP2A, THBS2, TIMP3, TMEM158, TTC3, TUSC3, VTCN1, VWA5A

Down-regulated or lower (47):
- HPGD (15-hydroxyprostaglandin dehydrogenase)
- NUP62 (nucleoporin 62)
- SCEL (sciellin)
- HSPA2 (heat shock protein family A (Hsp70) member 2)
- MRPS12 (mitochondrial ribosomal protein S12)
- POP4 (POP4 ribonuclease P/MRP subunit)
- UQCRFS1 (ubiquinol-cytochrome c reductase, Rieske iron-sulfur polypeptide 1)
- KEAP1 (kelch like ECH associated protein 1)
- HMGCS1 (3-hydroxy-3-methylglutaryl-CoA synthase 1)
- RARRES1 (retinoic acid receptor responder 1)
- CEBPZ (CCAAT enhancer binding protein zeta)
- TSPYL5 (TSPY like 5)
- CTSH (cathepsin H)
- MYBPC1 (myosin binding protein C1)
- MYO10 (myosin X)
- AURKA (aurora kinase A)
- TOP2A (DNA topoisomerase II alpha)
- CDC20 (cell division cycle 20)
- XBP1 (X-box binding protein 1)
- SERPINB9 (serpin family B member 9)
- HOXC6 (homeobox C6)
- AMD1 (adenosylmethionine decarboxylase 1)
- RBM47 (RNA binding motif protein 47)
- DLGAP5 (DLG associated protein 5)
- PCGF2 (polycomb group ring finger 2)
- MTUS1 (microtubule associated scaffold protein 1)
- CENPA (centromere protein A)
- ZNF146 (zinc finger protein 146)
- CCNA2 (cyclin A2)
- CSGALNACT1 (chondroitin sulfate N-acetylgalactosaminyltransferase 1)
- CRIP1 (cysteine rich protein 1)
- PIP4K2B (phosphatidylinositol-5-phosphate 4-kinase type 2 beta)
- ASCC3 (activating signal cointegrator 1 complex subunit 3)
- CCNB2 (cyclin B2)
- MGP (matrix Gla protein)
- OPN3 (opsin 3)
- CASP7 (caspase 7)
- RPL36AL (ribosomal protein L36a like)
- CA12 (carbonic anhydrase 12)
- NRIP1 (nuclear receptor interacting protein 1)
- POLE2 (DNA polymerase epsilon 2, accessory subunit)
- TIMM9 (translocase of inner mitochondrial membrane 9)
- TACC2 (transforming acidic coiled-coil containing protein 2)
- DKK1 (dickkopf Wnt signaling pathway inhibitor 1)
- S100P (S100 calcium binding protein P)
- DDIT4 (DNA damage inducible transcript 4)
- RGS2 (regulator of G protein signaling 2)
